Organism: Mus musculus
Source: PTMsigDB
Category: sites that change under a treatment, curated by PhosphoSitePlus

Proteins with sites that go up (4):
- Bid (BH3 interacting domain death agonist): S61 up; S78 up; PMID 16122426, 16122425, 24464226
- H2ax (H2A.X variant histone): S139 up
- Prkcd (protein kinase C, delta): Y64 up; PMID 11739733, 18059334
- Trp53 (transformation related protein 53): S15 up

Signature: ETOPOSIDE
